Gene list: Smarca4 Higher-Order Structure Proliferating GSE74716 1
Species: Homo sapiens
Database: Enrichr library RNAseq Automatic GEO Signatures Human
Study: GSE74716
Set type: genes differentially expressed between conditions of a GEO RNA-seq study

Up-regulated or higher (250):
ABCC4 ABI3BP ADAMTS6 ADGRF1 AKAP12 AKAP9 AMIGO2 ANGPT1 ANGPTL4 AOX1 AP000769.1 ARHGAP12 ARHGAP5 ARRDC4 ATM ATP2B1 ATRX BLTP1 BMI1 BNIP3L C12orf75 CALU CASP8AP2 CCDC112 CCDC14
CCDC186 CCDC68 CCDC80 CCDC82 CCDC88A CCL20 CCN1 CCN2 CCPG1 CD2AP CD36 CDH2 CEP170 CEP290 CEP85L CFH CIRSR CLCA2 COL28A1 COL7A1 CPA4 CUL4B CYP1B1 DCBLD2 DCN
DCUN1D1 DDX60L DLC1 DMXL2 DOCK10 DST DYNC2H1 EEA1 EHF EMC2 ETAA1 F2RL2 F3 FAM167A FAP FAR2 FAT4 FBN1 FGFR1 FHL2 FN1 FRMD6 FYN GALNT15 GBP1
GLCCI1 GLIPR1 GNG11 GOLGB1 GPAM GPC6 GRB10 HAS2 HIF1A HMGA2 HPGD IFI44 IFI44L IFT81 IGFBP3 IGFBP7 IKZF2 IL1A IL33 IL33R IL6ST IL7R INSYN2B ITGB1P1 KCNJ15
KIDINS220 KIF26A KITLG LACC1 LAMA4 LIFR LOX LPAR1 LRRC8C LRRCC1 LRRK2 LTBP1 MANEA MAP1B MAP9 MARCHF7 MARCKS MATN3 MCF2 MIOS MMP16 MMP2 MPDZ MRC2 MSRB3
MUC5AC MYEF2 MYLK MYO15B NAV3 NECTIN3 NEGR1 NEXN NFKBIZ NID2 NPY1R NRG1 NRP1 NSRP1 NT5E NUCB2 PADI4 PAG1 PAPPA PCDH7 PCDH9 PCGF5 PIK3C2A PLA2R1 PLOD2
PMEPA1 PMP22 PNISR PNMA2 PON2 POSTN PRKAA2 PRKACB PROS1 PRR16 PTGFR PTPRG PYROXD1 QPCT RASSF8 RICTOR RND3 ROS1 RRM2B RSF1 RTL8C S1PR3 SACS SAMD9 SCAMP1
SELENOP SEPTIN7 SERINC1 SERPINE1 SERPINE2 SESN3 SGCB SHISA2 SKIL SLC1A1 SLC26A2 SLC6A15 SLC7A11 SLC7A2 SLFN5 SLITRK6 SMARCA1 SMARCA4 SMC3 SMIM14 SNAI2 SNAPC1 SOCS4 SORBS2 SPOCD1
SPOCK1 SRGN STC2 SYTL2 TAGLN TBC1D23 TCEAL9 TCN1 TGFB2 TGFBR3 THOC2 TLR4 TMEM263 TMEM45A TMF1 TNFAIP3 TPR TRIP11 TRPM7 TTC3 TUBA1A UGDH USP34 USP53 UTRN
VCAN VEPH1 VGLL3 VIM WDR35 WIPF1 WNT5A ZDHHC17 ZDHHC21 ZEB1 ZEB2 ZNF112 ZNF117 ZNF146 ZNF148 ZNF268 ZNF292 ZNF33B ZNF37A ZNF567 ZNF644 ZNF654 ZNF721 ZNF84 ZNF91

Down-regulated or lower (250):
A4GALT, AARS1, AC009133.23, ACAT2, ACLY, ACO2, ACSF2, ACSS2, ADAP1, ADARB2, ADGRL1, AHDC1, AL513412.1, ALKBH7, ALYREF, AP1M2, ARHGEF16, ARHGEF4, ARRDC1, ASNS, ATP10A, ATP5MC3, AUP1, AURKAIP1, AZGP1,
BCL6, BCL7C, BLVRB, BOP1, C1QBP, CARD10, CASP14, CBLC, CCDC85C, CCNF, CD164L2, CD70, CD82, CDC42EP4, CDCA8, CDK2AP2, CDKN1C, CDT1, CHCHD10, CHDH, CHP1, CIAO2B, CIAO3, CKMT1A, CLDN7,
CLIC3, CORO1B, CORO2A, COX5A, CXCR4, CYC1, CYP27B1, CYP4F12, CYP4F3, CYSTM1, DAB2IP, DBNDD2, DCPS, DCTPP1, DCXR, DDIT4, DDR1, DEFB1, DHRS13, DNAJA3, DTX4, ECI1, ECSIT, EDC4, EIF3CL,
EIF4EBP1, ELMO3, ENTREP3, EPHB4, ERBB3, ESRP2, ESRRA, ETNK2, F12, FASN, FDFT1, FGFBP1, FKBP4, GCAT, GDPD3, GOT1, GPT2, GRAMD2A, GREP1, HDGF, HES7, HR, HSPA1B, HSPB1, ID3,
IDH3B, IMPDH1, INKA2, INSIG1, IQCN, ITPK1, KCNIP3, KCNK5, KIF22, KLHDC4, KRT18, KRT8, KRTCAP3, LAD1, LLGL2, LMX1B, LPAR5, LSP1, LSS, MACROD1, MALL, MAP2K3, MAP3K6, MAPK4, MARVELD3,
MAZ, MCAT, MCRIP2, MFN2, MIPEP, MKNK2, MMP28, MPC1, MPST, MRPL11, MRPL4, MRPS34, MTMR4, MVD, MVK, MYO1D, NALF2, NBL1, NDE1, NDUFS7, NOC2L, NPLOC4, NPM3, NTHL1, NUDT16L1,
NUP210, P2RY2, P3H2, PA2G4, PCDH1, PCYT2, PDP2, PIM3, PITX1, PKN3, PKP3, PLEKHH3, PLK1, POLDIP3, POLR2H, PPARGC1B, PPL, PPP1R14B, PPP1R16B, PPP1R26, PROM2, PRR15L, PSAT1, PTGES2, RAB25,
RAB32, RAC3, RAPGEFL1, RGS3, RHOBTB2, RNF31, RP11-1223D19.2, RP11-468E2.4, RP11-500M8.7, RP13-1032I1.10, RPP21, RPS6KA1, RUSC1, S100A14, S100P, SAPCD2, SCD, SDHB, SEC14L1, SERPINA3, SFN, SGPP2, SH2D3A, SH3BP1, SHMT2,
SLC66A2, SLCO4A1, SMARCD2, SNAI1, SP6, SREBF1, ST3GAL4, STAC2, STRA13, SUCLG1, SUOX, SUSD2, SYNE4, TAB1, TACC2, TAP1, TBL3, TEAD4, TENT5B, TFCP2L1, TFEB, TGIF2-RAB5IF, TGM1, THEM6, TIMM13,
TIMM17B, TIMM44, TMEM183A, TMEM63C, TMEM92, TMT1A, TNFSF9, TNK2, TOMM40, TOMM40L, TRAFD1, TRAP1, TRIB3, TRIM47, TRIM6-TRIM34, TSC22D3, TSEN54, TTLL12, TUFM, UNC5B, UQCRFS1, VASP, WDR4, WFDC2, YARS1
